Gene list: sulfinpyrazone-5753
Species: Homo sapiens
Database: Harmonizome dataset CMAP Signatures of Differentially Expressed Genes for Small Molecules
Set type: small molecule perturbation
Association: gene-small molecule associations by differential expression of gene following small molecule perturbation
Measurement: gene expression by microarray

Increased expression (99):
- ABCC9 (ATP binding cassette subfamily C member 9)
- ABCG2 (ATP binding cassette subfamily G member 2 (JR blood group))
- ACTN2 (actinin alpha 2)
- ADGRB2 (adhesion G protein-coupled receptor B2)
- AHSP (alpha hemoglobin stabilizing protein)
- AIF1 (allograft inflammatory factor 1)
- AKR1C2 (aldo-keto reductase family 1 member C2)
- AKT3 (AKT serine/threonine kinase 3)
- AMACR (alpha-methylacyl-CoA racemase)
- ARID5A (AT-rich interaction domain 5A)
- ARVCF (ARVCF delta catenin family member)
- ATF7 (activating transcription factor 7)
- ATP8A1 (ATPase phospholipid transporting 8A1)
- BTNL3 (butyrophilin like 3)
- CA5B (carbonic anhydrase 5B)
- CD53 (CD53 molecule)
- CD6 (CD6 molecule)
- CDH8 (cadherin 8)
- COMT (catechol-O-methyltransferase)
- CPB2 (carboxypeptidase B2)
- CTIF (cap binding complex dependent translation initiation factor)
- DEPP1 (DEPP autophagy regulator 1)
- DNAI2 (dynein axonemal intermediate chain 2)
- DSCAM (DS cell adhesion molecule)
- DYRK1B (dual specificity tyrosine phosphorylation regulated kinase 1B)
- DZIP1 (DAZ interacting zinc finger protein 1)
- EDA (ectodysplasin A)
- EDN1 (endothelin 1)
- EGR4 (early growth response 4)
- EMX1 (empty spiracles homeobox 1)
- ENOX1 (ecto-NOX disulfide-thiol exchanger 1)
- EPHA1 (EPH receptor A1)
- FABP3 (fatty acid binding protein 3)
- FCMR (Fc mu receptor)
- FLJ11292
- FOXG1 (forkhead box G1)
- GGA2 (golgi associated, gamma adaptin ear containing, ARF binding protein 2)
- GLE1 (GLE1 RNA export mediator)
- GNL3LP1 (G protein nucleolar 3 like pseudogene 1)
- GPR21 (G protein-coupled receptor 21)
- GYPC (glycophorin C (Gerbich blood group))
- H3C6 (H3 clustered histone 6)
- HAP1 (huntingtin associated protein 1)
- HIVEP3 (HIVEP zinc finger 3)
- HRH3 (histamine receptor H3)
- HS3ST1 (heparan sulfate-glucosamine 3-sulfotransferase 1)
- HTR3A (5-hydroxytryptamine receptor 3A)
- IBSP (integrin binding sialoprotein)
- INE1 (inactivation escape 1)
- IQSEC2 (IQ motif and Sec7 domain ArfGEF 2)
- ITGB3 (integrin subunit beta 3)
- ITPKA (inositol-trisphosphate 3-kinase A)
- KCNN1 (potassium calcium-activated channel subfamily N member 1)
- KLHL25 (kelch like family member 25)
- KYNU (kynureninase)
- LBP (lipopolysaccharide binding protein)
- LINC00115 (long independently transcribed non-coding RNA 115)
- LRRC15 (leucine rich repeat containing 15)
- MEGF8 (multiple EGF like domains 8)
- MFAP2 (microfibril associated protein 2)
- MYL11 (myosin light chain 11)
- MYRIP (myosin VIIA and Rab interacting protein)
- NCR2 (natural cytotoxicity triggering receptor 2)
- NPRL2 (NPR2 like, GATOR1 complex subunit)
- NRXN3 (neurexin 3)
- PCDHGC3 (protocadherin gamma subfamily C, 3)
- PGP (phosphoglycolate phosphatase)
- PHF2 (PHD finger protein 2)
- PLCH2 (phospholipase C eta 2)
- PLEKHG3 (pleckstrin homology and RhoGEF domain containing G3)
- PLXNC1 (plexin C1)
- POLL (DNA polymerase lambda)
- PTGDS (prostaglandin D2 synthase)
- RASAL2 (RAS protein activator like 2)
- RBM48 (RNA binding motif protein 48)
- RBMS2 (RNA binding motif single stranded interacting protein 2)
- RETN (resistin)
- RPL10 (ribosomal protein L10)
- RPL10L (ribosomal protein L10 like)
- SEMA7A (semaphorin 7A (JohnMiltonHagen blood group))
- SENP7 (SUMO specific peptidase 7)
- SERPINB9 (serpin family B member 9)
- SLC1A1 (solute carrier family 1 member 1)
- STUM (stum, mechanosensory transduction mediator homolog)
- SYK (spleen associated tyrosine kinase)
- TFEB (transcription factor EB)
- TJP3 (tight junction protein 3)
- TMEM74B (transmembrane protein 74B)
- TRANK1 (tetratricopeptide repeat and ankyrin repeat containing 1)
- TRMO (tRNA methyltransferase O)
- TSHR (thyroid stimulating hormone receptor)
- TSKS (testis specific serine kinase substrate)
- TTN (titin)
- USP29 (ubiquitin specific peptidase 29)
- WDR55 (WD repeat domain 55)
- WRNIP1 (WRN helicase interacting protein 1)
- ZNF507 (zinc finger protein 507)
- ZNF639 (zinc finger protein 639)
- ZNF76 (zinc finger protein 76)

Decreased expression (98):
EHD3, ZNF280D, TMC7, ZNF668, RPP25, SHPK, GUSBP3, CYP2B7P, TRAPPC13, GRAMD1C, CXCL3, FBXL15, SETBP1, SERPINB2, PPP2R3B, NINJ1, PITPNM1, FAM50B, SDC3, MFHAS1, P3H2, ESM1, SCAI, PRKAA2, ETNK2,
EEF2KMT, ADTRP, GABRB2, PHACTR4, APOL6, FAM184A, DIP2A, ASPSCR1, CCNJ, CDADC1, GIT1, ANXA10, MVD, TOGARAM1, CLEC16A, ANKFY1, ARL15, SLITRK5, TM7SF3, HOXC4, RFX7, ZNF426, EPHX2, GAREM1, IFI6,
ZNF862, AKR1B1, ZNF43, BTC, SLC46A3, GMEB1, SLC25A23, KDM7A, YPEL1, VWA1, DHX35, ACTG2, ADAP2, RAI2, GDPD3, SCML2, ZNF571, RUSC2, ATG16L1, CCDC25, C1orf56, RASSF8, HDAC7, POLH, GALK1,
DCAF17, H2AC13, CA5BP1, B3GALT4, VGF, ZNF354A, NTSR1, SCN9A, OLFML2A, KLF3, IL11RA, KIF3A, SLC5A2, TMEM8B, GLCE, CLDN14, CDON, TAF13, CLSPN, TRIM25, CBL, CHM, ZFHX2
